# BRD-A01346607_FLUMETHASONE_MCF7_6.0_h_10.0_um

Organism: Homo sapiens
Source: Harmonizome dataset LINCS L1000 CMAP Signatures of Differentially Expressed Genes for Small Molecules
Set type: small molecule perturbation
Association: gene-small molecule associations by differential expression of gene following small molecule perturbation
Measurement: gene expression by L1000 assay

Increased expression (9):
- INHBB (inhibin subunit beta B)
- H2AC6 (H2A clustered histone 6)
- LYPD1 (LY6/PLAUR domain containing 1)
- CPE (carboxypeptidase E)
- EFNB2 (ephrin B2)
- 1060P11.3
- SOX9 (SRY-box transcription factor 9)
- IL1R2 (interleukin 1 receptor type 2)
- NUP93 (nucleoporin 93)

Decreased expression (6):
AKAP12 ALCAM CDH3 CTSH GDF15 SUMO2
